IGF2BP2
Homo sapiens, Harmonizome dataset LINCS L1000 CMAP CRISPR Knockout Consensus Signatures

insulin-like growth factor 2 mRNA binding protein 2. This gene encodes a member of the IGF-II mRNA-binding protein (IMP) family. The protein encoded by this gene contains four KH domains and two RRM domains. It functions by binding to the 5' UTR of the insulin-like growth factor 2 (IGF2) mRNA and regulating IGF2 translation. Alternative promoter usage and alternate splicing result in multiple variants encoding different isoforms. [provided by RefSeq, May 2014] (NCBI Entrez Gene Database, 10644)

Link: https://ncbi.nlm.nih.gov/gene/10644
Set type: gene perturbation
Association: gene-gene associations by differential expression of gene A following perturbation of gene B
Measurement: gene expression by L1000 assay

Increased expression (250):
S100A8, LTF, TARP, GBP1, XIC, IL32, CXCL12, OLFM4, S100A9, IGFBP4, SLC16A1, DNAJA3, SLC38A1, CXCL9, ANXA3, MAMLD1, CYP2J2, GZMA, CXCL10, TPD52L1, DKK1, S100A12, TNFSF10, SLCO1B3, CLC,
EREG, IRF1, CAST, TDO2, DEFA4, PERP, LCN2, HBD, CDC20, HACD3, NEAT1, NECTIN3, SLC15A2, GABRP, CASP10, MAP7, MARCKS, ADIRF, HMGCS2, ID2, PLAAT4, RHOBTB3, KIF14, EPHB2, MT1E,
CP, GMPR, PRC1, KANK1, NOTCH2, GNLY, CCDC92, KLK10, DCUN1D4, GALNT3, C1QA, CXCL11, NKG7, CAPN1, SUPV3L1, TCTA, CDH3, BTN3A3, IL2RB, AZGP1, ZNF395, TST, RUNX3, ID4, PLBD1,
GZMK, ECHDC2, CSRP3, CEACAM8, CASP1, CEACAM1, NDFIP1, PEA15, RELB, FSD1, NUDT9, BEX3, CD8A, QPRT, TRMT11, TNS3, ADCY7, ALDH3B2, MYB, TRIB2, CD9, TIMP3, TYMP, EXPH5, ITGB4,
SST, CCR2, MT1G, CAPG, PSTPIP2, SNAI2, PSMB10, TMSB15A, AHCYL1, GSTP1, REG3A, CALML5, FABP7, SNX7, HP, ESR1, CLU, ACSL5, REXO2, GZMB, S100A6, CTSK, APOL2, AIM2, OPTN,
ID1, SLC17A3, PSAT1, AOC1, CLIC3, TNFAIP2, PSMB9, CDA, MUC1, ZFP36L1, KLK7, PFKM, OAT, SELL, NIT1, UGT2B28, CRISP3, S100P, IDH2, FCN1, SCD, PTGDR, DENND2D, TPD52, ELANE,
CHI3L1, KLRB1, ADAMDEC1, IFIT5, KLHL9, TMEM176B, ITK, DEFA5, PRKD3, BPI, HDDC2, BTN3A2, SLC7A1, MT1M, PXDN, ITGB7, ABHD6, ATP10D, PPP1R3C, KLK5, GSTA1, PRF1, KRT81, FGL2, BTN3A1,
SGK1, ACTN4, PDLIM5, CCL4, GATA2, PTER, ADD3, LOX, MRFAP1L1, MME, AKT3, RESF1, TMEM158, RXRA, PTPRC, C1QB, MMP2, CERK, CCL5, EPYC, SOCS2, SEMA3C, KRAS, SLC1A3, NCK1,
SLC27A2, CYP3A4, KAZN, H2AC25, SEC14L1, LGR5, STAM, CDC42EP3, CCN3, NFATC3, LGALS3, KLK11, MINPP1, CA2, ZFP36L2, CD38, P2RX5, ASPA, FKBP11, TLR3, SLC35A3, CNTN1, MICALL1, PRG2, PRDX2,
SRD5A1, MAEA, RUFY3, KLRK1, GZMH, ATP2C1, TSPO, VCAM1, NUSAP1, DSE, SGPP1, TMCC1, EMX2, PAGE4, FAM120A, TCEAL9, CEBPB, VOPP1, MUC16, SLC26A2, MT1HL1, IDO1, RARRES1, CD2, VPS37B

Decreased expression (250):
SSBP2, RPS4Y1, HOXC6, MGP, KDM5D, A2M, EIF1AY, GAPDH, SDC2, SERPINF1, CD93, HEY1, IGFBP2, MATN2, TUBB2A, HLA-DRA, CXCL2, PEG10, SFTPB, TESC, BPHL, DDX3Y, TNC, GPC3, SOBP,
LAMB1, TM4SF1, THBD, CCL20, AQP3, NVL, TPM2, SYNM, GPC4, DEGS1, HOXC10, MBD1, IRF7, SYBU, CCN2, IKBKE, SWAP70, DCLK1, LAMP3, RAMP1, GDF15, LYZ, LYN, SPINK1, KCNJ15,
MDK, COCH, ACKR3, SFTPA2, TUBB2B, KDM3A, RNF128, PPP1R1A, POLR2D, RGS5, LCP1, PLAAT3, ITM2A, EML1, FGFR1, VEGFA, AKR1B10, SPRED2, PCGF2, ADM, TOX3, IGF2BP2, WIF1, THBS4, GMDS,
FLRT3, CDCA4, HLA-DRB1, VAMP8, TXLNA, SPARC, RAB40B, ADGRG2, NEFM, SFTPC, AFP, MCAM, PTPN13, ABCA3, RGCC, PPARG, AMIGO2, QKI, PTHLH, KCTD12, SPART, G0S2, FLT3, KCNS3, FGG,
SALL2, CRIP1, HOPX, HLA-DPA1, RAB21, OLFM1, DDR2, CXCL5, CXCL8, RIT1, TNFAIP6, PDGFRL, ASPH, CTSA, MAOA, TREM1, COL21A1, PRRG1, EGR3, DNMT3B, LMCD1, TBXA2R, FXR1, NR0B1, THBS2,
CXCL3, CEP15, NIBAN1, HOOK2, CXCL1, HBEGF, SLC35E3, TNFRSF21, IGFBP5, GALNT11, GJA1, FCGBP, SERPINB6, CD83, GPRC5C, CDH5, CEACAM5, FGB, NKX2-1, NPY1R, DNAJC12, ELOVL2, DENND5A, LYRM4, JUN,
CPM, LHFPL6, AHNAK2, ANOS1, C19orf53, COX7A1, LMO3, PROM1, FUT1, ATF3, AQP1, CCKBR, GALNT7, WWOX, COL2A1, EMP2, HAL, TACC2, HLA-B, ADGRF5, PDE10A, YBX3, SUSD4, RAB11FIP1, ROBO1,
IL1RAP, SFTPD, RETREG1, TRPM4, ATP9A, SNHG32, NRIP3, MX1, ADA, PER1, GFOD3P, TSPAN13, ATP5MC2, RBPMS, RBBP4, BTG2, NAV2, PCSK5, INSR, PLIN3, ABCC5, PCOLCE2, RGS1, PIGT, EFNA1,
PTN, TFF3, DOCK4, GPX3, CNPY3, DAXX, QPCT, RASA4, PDE1A, KDR, ZNF217, CHCHD7, EIF6, DMAC2L, DEPP1, RPS6KA1, PNMA8A, NOTCH3, BACE1, GPX4, RGS3, GNPTAB, COLEC12, CCT2, NBEA,
PLAG1, RAPGEF5, COL15A1, EEF1D, SPRY4, MTARC2, CPE, CHRDL1, ACTA2, PRSS21, NES, GSDME, TYROBP, EPHX3, CD74, MAB21L1, SERINC3, CD1B, CRLF1, TM7SF2, PRAME, NELL2, PTPRZ1, PTK2, CDKN1C
